Set: TWF2
Organism: Homo sapiens
Source: Harmonizome dataset LINCS L1000 CMAP CRISPR Knockout Consensus Signatures
Set type: gene perturbation
Association: gene-gene associations by differential expression of gene A following perturbation of gene B
Measurement: gene expression by L1000 assay
twinfilin actin binding protein 2. The protein encoded by this gene was identified by its interaction with the catalytic domain of protein kinase C-zeta. The encoded protein contains an actin-binding site and an ATP-binding site. It is most closely related to twinfilin (PTK9), a conserved actin monomer-binding protein. [provided by RefSeq, Jul 2008] (NCBI Entrez Gene Database, 11344)
Link: https://ncbi.nlm.nih.gov/gene/11344

Increased expression (249):
HSPA1A, AKR1B10, IFI27, RPS4Y1, FGG, IRS2, ELANE, BMP2, AQP3, TENT5A, PDGFA, PRTN3, TCIM, MGLL, C1S, MX1, ORM1, SLC39A14, P3H2, SELENOP, CHP1, SLC24A3, S100P, ASS1, CXCL1,
COL6A2, AZU1, TBL1X, INSR, GCH1, NEAT1, SIK1, AKR1C2, PDIA3, MS4A3, NRCAM, DYNLL1, PAPSS2, IFITM1, KDM5D, AKR1C1, NEFM, PCSK5, HSPB8, RBPMS, HIRA, CYP4B1, ADIPOR2, ZBTB35, AEBP1,
BAX, ENPEP, IFI44L, CDIPT, ISG15, MAGEA4, EEF1A2, RBMS1, PGD, GAL, NID1, ADAR, C1R, FOSL2, FGB, DHCR24, EIF5B, BHMT2, CUX1, GPX3, HSPA5, KCNK3, ALDH3A1, COBLL1, HEPH,
PFKFB3, LARP1, CES1, CTSG, COL4A3, CEACAM6, CXCL6, TM4SF4, KANK2, GNA11, NUDT9, SOCS2, CHGB, GDPD5, LPCAT1, LAPTM4B, PHACTR2, ENPP2, CLTB, HSPB1, GATAD2A, RHOB, STOM, EZR, FGA,
ARL14, LAMP3, PDAP1, DDX42, PRDX2, MAGEA3, GATA2, MMP3, C4BPA, CSRP3, CLDN1, BRD4, LUM, EIF1AY, RUNX1T1, SMAD3, GPI, TSPYL5, FUT1, THSD7A, VCP, GAREM1, GBP2, NEFH, KLF6,
BST2, PCSK6, WNK1, CDA, VCL, SERPINA1, CD99, TM4SF1, CYP4F3, KRT19, TTR, ROBO1, MATN2, LPP, ADGRE5, HEATR1, XAF1, IFI44, CCL4, DPP3, USP6NL, SULT1C2, LPIN1, LGALS13, NINL,
CEBPA, PDLIM2, COL1A2, ADSL, CAV2, AGTR1, PTPRK, SRRM2, MYO1B, IL33R, MB, PNN, LAMP1, TUG1, MMP1, SEPTIN9, STON1, RPN2, FKBP5, NXN, CEACAM1, FKBP2, SFTPD, APOB, DLST,
U2AF1, ANXA3, CACNA1D, CYB5R3, MSRB1, HSPA9, CAV1, DMTF1, CPE, RNASE3, APOH, QPRT, COL6A1, CYP26B1, SHOX2, TARP, SERPINB4, ABCC1, NDNF, IL1R1, ABCA3, GSTT1, RARRES2, RET, TLCD3A,
GOLM1, COCH, PXDN, RNASE2, HNRNPA1, EMP2, DDX3Y, AGT, PACSIN2, SLC7A1, SFTPC, ACACA, ACD, COL6A3, ZC3HAV1, GAS2, MGP, FGFR1, YME1L1, MX2, PTGER4, NELL2, LYST, EIF3B, CACNA2D2,
HACD3, JADE1, RHOF, ABCG2, SOCS1, LAMB3, IRAK3, ATF7IP, UGT2B4, FZD5, RSRC1, CTNNAL1, ITK, HGF, MPO, ACTN4, TAF15, KPNB1, STK26, FAM222B, LMNB1, CCNF, C7, PCCB

Decreased expression (247):
TWF2, NRN1, MEF2C, FABP4, LY96, GPX1, PIP, BHLHE41, EVI2A, AP1S2, LAMP5, SCGB2A2, KRT23, CD36, NIBAN1, ALCAM, ATP5MJ, ENC1, TNNI2, PDP1, RAP2A, FCGR2B, ZNF91, MYBPC1, FABP7,
SEMA3C, RGS4, VAV3, ARPP19, LGALS1, CD86, TUBA1A, CLEC2B, NVL, PADI2, DEGS1, TXNIP, PLXNC1, SNCA, GSTO1, ARMCX2, PPBP, ECI2, FOXG1, THBS1, ANPEP, PSMD10, LST1, HEY1, CD48,
LY86, TFF3, SLN, PDLIM3, TSC22D1, KRT14, HLA-DQA1, NIPSNAP2, CD9, F2RL1, KCTD12, LGALS2, NSL1, TIMM22, ENO3, PJA2, ADM, CLDN8, MLLT11, ZBTB18, P4HA1, SIRT3, XIC, TIPRL, SHTN1,
SPRY1, MYL6B, LYZ, H2AC6, AMPD1, IFRD2, PRDX3, PEG10, EFNB2, LZTFL1, HTRA1, CPNE1, AIF1, PKIA, CTNND1, DOCK4, SH3BGR, WASHC3, CLDN3, SCAND1, GFAP, PHLDA1, THYN1, DOK5, TRIM13,
NRGN, MYL1, TIMM8B, CX3CR1, CAPG, KRT5, C3, MYOT, IMPDH2, AK5, SELENOW, VCAN, THBS2, ITGB3BP, CLDN4, SKP1, SMPX, PDCD4, SUCLA2, GAS1, MFAP3L, VSIG4, SCGB1D2, TNNI1, RNASE6,
UBA3, GCA, NDUFB1, NUAK1, NEK4, TIMM9, FAM3C, RCAN1, SERPINB8, FKBP1B, NTRK2, CPVL, MAMLD1, ABHD10, IPO13, DIRAS3, MUC5B, ARMCX6, SOX9, TYROBP, TNNC2, PLAT, FEZ2, ST6GALNAC5, CXCL14,
CRBN, APOD, DALRD3, UQCR11, CAPN3, MYL11, BET1, MYOZ1, CAMK2N1, SCGB2A1, ITGAE, HSBP1, TNNT3, JCHAIN, HEXB, GPRC5B, PLEKHF2, ABHD6, MYH2, SOX11, BBX, AASDHPPT, CD163, NR1D2, ARL3,
CA12, FAM162A, SS18L2, ADAM9, PROM1, DYNC1LI1, CD300A, IQGAP2, ARF4, COMMD8, FBXO28, FAM216A, SRI, TNFSF4, NDUFA5, GNG10, GYPC, DIPK1A, TOX3, PEG3, NPRL2, GNL3, APPL1, MARCKSL1, DDN,
KRCC1, PLCB1, PODXL, RTN1, ST6GALNAC2, HIGD1A, RCAN2, PIN1, IDO1, DPM3, SGK1, TMEM158, IRF4, RSL24D1, FRZB, METTL5, CD58, ACTN2, PEA15, SLC44A4, METTL18, PRKAR2B, HK2, SNRPG, RLIG1,
RBX1, KLHL2, ZNF395, ASF1A, RB1, HDAC9, LPXN, FBXL2, CRNKL1, UROS, LMO2, GPNMB, CCR5, SESN1, FEZ1, CUEDC2, RASGRP3, KLHL41, OSBPL8, MS4A4A, PLIN1, SOX10
